Organism: Rattus norvegicus
Source: Enrichr library DrugMatrix
Set type: genes differentially expressed in rat or human cells and tissues after a compound
Resource: https://ntp.niehs.nih.gov/drugmatrix/

Up-regulated or higher (340):
Clpp, Ppie, Fbp1, Apoa1, Cpn1, Nubp1, Psme1, Zfp36l1, Cdk9, Rarres2, Pccb, C13h1orf115, Fcna, Pmpca, Gne, Mgat4b, Mrpl17, Akr1d1, Dnmt1, Pkp2, Slc10a1, Itm2c, Mrpl41, Fetub, Usp5,
Eif2s1, Slc16a1, Cmbl, Gnmt, Ung, Adtrp, Fgb, Prkd3, Mrfap1, Sec22b, Pi4kb, Slc25a33, Copb2, Swi5, Dhrs1, Gspt1, Avpr1a, Fbxw5, Furin, Slc22a1, Agl, Fmo3, Pemt, Emc3, Nudt16,
Nap1l4, Acadm, Rbm25l1, Pnpt1, Chtopl1, Dram2, Usf2, Ces1c, Abat, Mpnd, H2az2, Cth, Lrpap1, Srsf5, Cox7a2l, Map2k5, Cyp1a2, Mtarc1, Sult1e1, Fads2, Aif1, Gnb1, Apoe, Cyp2c22, Dpp4,
Naxe, Puf60, Luc7l2, Spcs3, Rpsa, Agxt2, Cdc42, Haao, Taldo1, Sc5d, Sult1b1, Cox7b, Ube2r2, Shfl, Plbd1, Acaa1b, Fahd2a, Acsl4, C8b, Cyp2c11, Grhpr, Dnajc15, Hnrnpf, Sptbn1, Pfkfb1,
Rnpep, Cpq, Cpb2, Tacr1, Tmbim6, Pnrc2, Fam98a, Mbl1, Arcn1, Tm9sf2, Nedd8, Ap2m1, Slc6a13, Fabp7, Itih4, Cavin3, Mgst1, Acat1, Gstm1, Gsta3, Vkorc1, Psmd6, Cyp2c6, Gbe1, C3, Serpina3n,
Myd88, Ctsc, Arf5, Sdc2, Dio1, Slc37a4, Timm23, Mtarc2, Reep6, Echdc2, Cyp2a2, RGD1564906, Psmd13, Col18a1, Coa5, Hnrnpk, Samm50, Slc2a2, LOC685548, Hrg, Ywhag, Unc50, Serpina3m, Abcb11, Btf3,
Mcee, Apoa5, Ube2z, Lipc, Ywhah, Tprg1l, Pmvk, Rps20, Txndc12, Acox1, Uox, Sdf4, Pitpnb, Tnfrsf9, Mrpl16, Mat2b, Nupr1, Acadl, Psmb10, Erp29, Atp5f1c, Cops6, Bnip3l, Clk4, Hpn,
Park7, Bzw1, Upb1, Tollip, RGD1309362, Adora1, Ythdf1, Igfbp3, Kynu, Ythdf3, Amfr, F10, Stac3, Rsl1d1, Psmd4, Ccdc80, Ube2b, Hspa8, Nit1, Gstt3, Pon1, Fads1, Hadh, Higd2a, Lyve1,
Osbpl9, Nedd4, Ciao2a, Glyatl2, Dpys, Sec11a, H1f0, Ppp1cc, Rps19, Cd302, Tsc22d1, Rpl23, Usp3, C4bpa, St3gal6, Vps25, Lmbrd1, Apeh, Msrb1, Rpl32, Dennd6a, Spp2, Slc22a7, Ddc, Cyp17a1,
Ilk, C5h1orf50, Il6r, Prelid1, Mrpl28, Rpl21, Atp5f1a, Cp, Pah, LOC120101643, Prps1, Abcc6, Cxcl1, Psmd3, Map4k3, Aifm1, Etfb, LOC498277, Vtn, Acadvl, Macrod1, Selenop, Cyb5a, Fmo1, Gpm6a,
Wfdc2, Ugp2, Cdc5l, Acad8, Dars1, Lypla1, Gadd45gip1, Cpt1a, Ndufv2, Herpud1, Slc7a9, Gk, Pgrmc1, Adamtsl4, Clk3, Mgmt, Ndufb7, Tmem205, Eif3g, Htra1, Hacl1, Gc, Serpind1, Ostf1, Klkb1,
Sparc, Otc, Pigu, Sccpdh, Cdh1, RGD1565157, Yipf1, Retsat, Snw1, Itih3, Khk, Hmgn1, Sod1, Pdia3, Jade1, Rdh7, Nudt4, Havcr1, Ptgr1, Adh4, Clpx, Ugt2b15, Serp1, Sumo3, Txnip,
Xylb, Anapc11, Nme3, Insig2, Eif3h, Timm13, Bsg, Slc7a7, HSD3B, Oas1k, Gusb, Tnfrsf1a, Myo1b, Ugdh, Ppp1r3c, Prdx4, Ctsl, Nipsnap1, Ubl4a, Srd5a1, Mat1a, Serpina3c, Use1, Psma2, Psmb3,
Ccdc47, Eif2s2, Sar1b, Reln, G0s2, Clic2, Mpc1, Cdo1, Psmc1, Rbm8a, Prodh2, Trap1, Sdf2l1, Lamp1

Down-regulated or lower (260):
Abcc2, Abi1, Acaa2, Acly, Acox2, Acsl1, Adipor2, Adora3, Ahcy, Ak3, Akap4, Akr1a1, Akr7a3, Aldh3a2, Aldh6a1, Ammecr1l, Ang, Ankrd13c, Aox1, Apcs, Apoc1, Arap1, Arf4, Asic3, Tat,
Atp5f1d, Atp5mc1, Atp5mc2, Atp5mc3, Azgp1, Banf1, Bckdhb, Bola1, C1qa, C1qb, C4bpb, C5l1, C9, Capn15, Cbs, Ccl6, Cd74, Cebpa, Cept1, CES5, Cfi, Cfl1, Chpt1, Chst10, Cideb,
Cisd1, Cldn3, Clp1, Clta, Cmpk1, Cops9, Cox5a, Cpeb4, Creg1, Csrp1, Cstb, Ctdsp1, Cxcl12, Cxhxorf38, Cxxc5, Cycs, Cyp2e1, Cyp3a18, Cyp3a23-3a1, Cyp4f6, Cyp51, Cyp7a1, Ddx21, Ddx24, Ddx6,
Dgat2, Dhtkd1, Dnaja2, Dnase1l3, Dus1l, Dusp2, Dusp7, Ebp, Echs1, Eef2, Ehd1, Eif4a1, Eif4g2, Elp2, Ephx2, Esd, Faap24, Fabp1, Fasn, Fmo5, Foxa3, Fth1, Fyttd1, G6pc1, Gamt,
Gars1, Gck, Gclc, Gda, Gdi2, Ghdc, Gjb1, Glod5, Glul, Gsta2, Hacd2, Hectd1, Hhex, Hikeshi, Hmga2, Hmgcs1, Hnrnpm, Hp, Hsbp1, Hsd17b2, Hspa5, Ibsp, Icam1, Inhbe, Insyn1,
Irf2bpl, Katnbl1, Kcna2, Kmt2b, Lamp2, Ldha, Ldhal1, Lman1, LOC100125365, LOC120102456, LOC302085, Lrp6, Maob, Marchf6, Me1, Mgat3, Micos10, Mpst, Mrpl43, Mrpl9, Mrps5, Msmo1, Mst1, Mvd, Ndel1,
Ndufa5, Ndufaf8, Ndufb10, Ndufb11, Nfe2l2, Ninj1, Nipsnap3a, Nit2, Nlgn2, Nme1, Nptxr, Nr1h3, Nr1h4, Nsdhl, Orm1, P4hb, Pabir1, Pbld1, Pck1, Pdcd2, Pfdn1, Pfdn5, Pgam1, Pgap6, Pgk1,
Phb2, Pigr, Pklr, Pld2, Plpp3, Popdc2, Prdx1, Prdx2, Proc, Prph, Psma4, Psma5, Psma6, Psmb4, Psmd2, Pts, Rab11a, Rab5if, Rack1, Rad23b, Rai14, Rbis, Rbp1, Rcbtb2, Rdh16,
Rnase4, Rnls, Rpl10, Rpl10a, Rpl12, Rpl29, Rpl39, Rps10, Rps11, Rps15, Rps17, Rps3a, Rps6, Rrp7a, RT1-Da, Sephs2, Sert1, Shmt2, Sigmar1, Slc19a2, Slc22a18, Slc25a25, Slc25a30, Slc38a3, Slc39a8,
Slc40a1, Smad5, Smim14, Smpd1, Snx3, Stard10, Stt3b, Sub1, SULT1C1, Sult2a1, Tagln2, Tardbp, Tars1, Tfg, Tfrc, Tgoln2, Timm10, Tmed2, Tmem176a, Tmem256, Tmem97, Tmub1, Tob2, Tpt1, Tsku,
Tspan12, Ttn, Tyrobp, UGT1A6, Uqcrc2, Vegfa, Vmp1, Vps51, Wbp2, Zfand6

Gene set: Acetaminophen-100 mg/kg in Corn Oil-Rat-Liver-1d
